Silenced gene: ZNF687
Species: Homo sapiens
Database: CM4AI KOLF21J CRISPRi Gene Perturbation Atlas, Harmonizome

Up-regulated genes (283):
HES6, VSIG10L2, NCBP3, TACR2, ATP4B, MMRN1, SOWAHB, AMH, SLC6A4, KCNE4, GPR21, SLC16A14, PCDHGA2, YIPF6, GUCY1A1, PLAAT2, TARS3, CARNS1, C1orf232, C18orf63, CLDN9, RCVRN, DNAJB5, C3AR1, ALOX5AP,
WDR5B, HS3ST6, SCRT1, GPR61, SCNN1B, RNF39, C4orf46, CEBPE, LRRC14B, CD209, ZIC4, NR4A3, ARSH, ALDH8A1, OLIG1, BUB1B-PAK6, CCNO, EGLN2, RNF216, ACTL10, ATG9A, RBBP8NL, GNG4, USP26, MYDGF,
NOD2, PSKH2, HBS1L, ZBED1, RPGRIP1L, IL5, RNF113B, CCR4, VCX3A, KCNK1, FOXN3, NOBOX, RSPH10B, IRAG2, FAM3A, CKLF, KCNA7, GIPC1, NOTO, DSG2, ASZ1, TTC7A, TMTC2, DNAJC22, SHC4,
HLA-DPA1, TEKT2, ARL6, SEC61G, NPC1L1, VWA7, TPTE, CACNG1, NBPF1, RSPO3, LMX1A, SMPD3, TUBB8B, MPDZ, SLC22A9, CALML5, TMEM31, ZNF436, DACH2, ST6GALNAC1, DNAH10, ZNF407, ANG, GK3, NCKAP1L,
ANXA2R, PITX2, ZNF574, CFB, SDR9C7, ARAP2, ACVRL1, IRGM, PHETA1, TMEM119, TBC1D32, CHI3L2, CFAP20, GPR139, INSM1, GAPVD1, PF4V1, CYP2D6, KCNK15, EDN3, PDLIM4, PTGER3, KRR1, SLCO1C1, PRICKLE2,
ARSF, SAMD11, GALNT18, CLDN14, BHLHE23, H2BC4, TNNI2, NANOS2, RASA4B, NSMCE1, YIPF7, ACAD9, BBS5, RFPL3, LRRC24, SYNE3, PPP1R27, PRDM7, SHISA8, TMEM82, CCDC83, SLC24A2, FAM78A, POLI, PLA2G4E,
LGALS9, CFAP210, FOXB1, PNMA6F, HACL1, AFM, PLEK, SH3TC2, WFDC6, MYNN, THRAP3, OCSTAMP, RASGRF1, S100B, CPHXL2, FAM167A, GAGE10, MOS, PTCD3, ADAMTS15, NLRP14, DGKG, NGB, GBP3, LYZL1,
ASTE1, CCDC87, KRABD5, VAT1, EOLA1, ERAP2, HES7, PIWIL3, SLC15A5, USP50, RHOXF2, VRK1, ABCB11, HMOX1, SLC25A44, KBTBD3, COL19A1, ADAMTS14, TDRD6, ZMIZ1, COMMD7, LPP, RABL2B, B3GALT2, DRD3,
TMPRSS3, MUC13, ADD3, AIRE, FAM228A, RFX5, LAMB1, VAMP8, AP5S1, SNTG2, OR8D4, SUN3, LOXL4, NFE2, CD274, NLRP6, TG, PPP1R14D, OTOF, TREH, SLC2A5, HEATR9, KLHDC1, CSMD1, IRX1,
WNK1, ZNF626, RAP2C, SIK2, IFIT2, SPDYE6, KLK11, OR13A1, DSG3, FAM161B, UROC1, GC, C11orf96, BATF2, MAPK11, SLC38A8, ZAP70, WFDC10A, XAF1, TTR, MYOM2, TUG1, EXOC3, GJA10, ERVMER34-1,
OAS3, DMP1, THBS4, NR1I3, FAM120A, DLX4, PPY, SAMD7, PCDH20, SRD5A2, MT1E, CDC42EP4, GLOD5, RAB40AL, CHMP4B, FKBP1C, F2, TNIP3, USP38, SLFN5, COL15A1, TNFRSF9, PTGER4, LRRD1, TAS2R13,
PPIH, FGD1, KRT15, PILRA, CCDC127, ZSWIM5, BMI1, DMRTA1
